Gene set: BRD-K94176593_TWS-119_HS578T_24_h_3.33_um
Species: Homo sapiens
Database: Harmonizome dataset LINCS L1000 CMAP Signatures of Differentially Expressed Genes for Small Molecules
Set type: small molecule perturbation
Association: gene-small molecule associations by differential expression of gene following small molecule perturbation
Measurement: gene expression by L1000 assay

Increased expression (64):
1060P11.3, A2M, ABAT, ABCC4, ACKR3, ADAMTS5, ADGRG2, AGT, ANGPTL2, ARHGEF3, ASS1, CDC14B, CFB, CLEC2B, COL15A1, CXCL14, EVI2A, FOXO4, GAS1, GNB5, H2AC6, H2BC12, H2BC12L, H2BC5, HMOX1,
IFIT1, IGFBP5, ITM2A, LAPTM4B, LITAF, LY96, MAF, MINDY1, MSRB1, NR2F1, OBSL1, PCK1, PDGFRA, PDZK1, PRKACB, PSMB8, PSMB9, PSPH, QKI, QPRT, RBP1, RCAN2, ROBO1, RPL31, SCG2,
SDC2, SELENOP, SERPINF1, SMAD3, SPARCL1, TCTN1, TENT5A, TFF1, TMEM45A, TNNT1, TOX3, TPP1, TYRP1, ZIC1

Decreased expression (37):
- AKAP12 (A-kinase anchoring protein 12)
- AMIGO2 (adhesion molecule with Ig like domain 2)
- ATF3 (activating transcription factor 3)
- ATP1B1 (ATPase Na+/K+ transporting subunit beta 1)
- CCN2 (cellular communication network factor 2)
- CD24 (CD24 molecule)
- CDH2 (cadherin 2)
- CDKN1A (cyclin dependent kinase inhibitor 1A)
- CES1 (carboxylesterase 1)
- CTPS1 (CTP synthase 1)
- CYP4B1 (cytochrome P450 family 4 subfamily B member 1)
- DLST (dihydrolipoamide S-succinyltransferase)
- DTL (denticleless E3 ubiquitin protein ligase adapter)
- EDN1 (endothelin 1)
- EYA2 (EYA transcriptional coactivator and phosphatase 2)
- GADD45B (growth arrest and DNA damage inducible beta)
- GNAS (GNAS complex locus)
- GSTP1 (glutathione S-transferase pi 1)
- IER3 (immediate early response 3)
- INHBA (inhibin subunit beta A)
- ITGA5 (integrin subunit alpha 5)
- KRT18 (keratin 18)
- LTBP2 (latent transforming growth factor beta binding protein 2)
- MAFF (MAF bZIP transcription factor F)
- MICALL1 (MICAL like 1)
- NEDD9 (neural precursor cell expressed, developmentally down-regulated 9)
- NRIP1 (nuclear receptor interacting protein 1)
- PDLIM5 (PDZ and LIM domain 5)
- SDC4 (syndecan 4)
- SERPINE1 (serpin family E member 1)
- SET (SET nuclear proto-oncogene)
- SORBS2 (sorbin and SH3 domain containing 2)
- SPP1 (secreted phosphoprotein 1)
- STAT1 (signal transducer and activator of transcription 1)
- SYNE2 (spectrin repeat containing nuclear envelope protein 2)
- TACSTD2 (tumor associated calcium signal transducer 2)
- ZW10 (zw10 kinetochore protein)
